BRD-K37393297_1-(3,4-Dihydroxy-phenyl)-2-(4,6-dimethyl-pyrimidin-2-ylsulfanyl)-ethanone_HEPG2_6.0_h_10.0_um
Homo sapiens, Harmonizome dataset LINCS L1000 CMAP Signatures of Differentially Expressed Genes for Small Molecules

Set type: small molecule perturbation
Association: gene-small molecule associations by differential expression of gene following small molecule perturbation
Measurement: gene expression by L1000 assay

Increased expression (74):
1060P11.3, ADM, AMIGO2, ATP1B1, BEX3, BEX4, C1QB, C1R, C6orf62, CA12, CCN2, CD163, CEACAM6, CEP15, CHI3L1, CHMP4A, CLU, CNIH4, CP, CPE, CXCL14, DCLK1, DDIT4, DPYSL2, DUSP1,
EGLN3, EIF2AK3, ETS2, ETV5, FOLR1, FSD1, GAS1, H2AC6, HBEGF, HDAC9, HMOX1, HSPA6, IDO1, IL32, KCNK3, LAPTM4B, LMO3, MARCHF6, MAT2A, MCOLN1, NRCAM, PAN2, PAPSS2, PCSK1, PDPN,
PDZD2, PI3, PNMA2, PRKCI, PXDN, RARRES2, RND3, RYBP, S100A8, SERPINE1, SERPING1, SLC27A3, SLPI, SNX7, SPINK2, SPRY1, SQSTM1, STAB1, TCF4, TM4SF1, TSPAN13, UPP1, VEGFA, WT1

Decreased expression (52):
- AZGP1 (alpha-2-glycoprotein 1, zinc-binding)
- MGP (matrix Gla protein)
- NAV3 (neuron navigator 3)
- INPP4B (inositol polyphosphate-4-phosphatase type II B)
- NME4 (NME/NM23 nucleoside diphosphate kinase 4)
- SLC39A6 (solute carrier family 39 member 6)
- ABAT (4-aminobutyrate aminotransferase)
- DMD (dystrophin)
- HS3ST1 (heparan sulfate-glucosamine 3-sulfotransferase 1)
- TGFBR3 (transforming growth factor beta receptor 3)
- TACSTD2 (tumor associated calcium signal transducer 2)
- MAGEA6 (MAGE family member A6)
- SELL (selectin L)
- PPFIBP2 (PPFIB scaffold protein 2)
- FOLH1 (folate hydrolase 1)
- TLR4 (toll like receptor 4)
- EI24 (EI24 autophagy associated transmembrane protein)
- GLUD1 (glutamate dehydrogenase 1)
- TNFRSF11B (TNF receptor superfamily member 11b)
- CASP2 (caspase 2)
- PRAME (PRAME nuclear receptor transcriptional regulator)
- CPS1 (carbamoyl-phosphate synthase 1)
- DKK1 (dickkopf Wnt signaling pathway inhibitor 1)
- DHRS2 (dehydrogenase/reductase 2)
- SMS (spermine synthase)
- SERPINA3 (serpin family A member 3)
- HOXC6 (homeobox C6)
- KLK11 (kallikrein related peptidase 11)
- CDH1 (cadherin 1)
- MAMLD1 (mastermind like domain containing 1)
- PEBP1 (phosphatidylethanolamine binding protein 1)
- RDH11 (retinol dehydrogenase 11)
- ABHD2 (abhydrolase domain containing 2, acylglycerol lipase)
- MAGEA12 (MAGE family member A12)
- MBP (myelin basic protein)
- FXYD3 (FXYD domain containing ion transport regulator 3)
- LDHB (lactate dehydrogenase B)
- TCN1 (transcobalamin 1)
- TFF3 (trefoil factor 3)
- AMFR (autocrine motility factor receptor)
- DSP (desmoplakin)
- EPHA3 (EPH receptor A3)
- MSMB (microseminoprotein beta)
- ZNF106 (zinc finger protein 106)
- MAGEA3 (MAGE family member A3)
- SORD (sorbitol dehydrogenase)
- HMG20B (high mobility group 20B)
- ACSL1 (acyl-CoA synthetase long chain family member 1)
- CYBA (cytochrome b-245 alpha chain)
- TFF1 (trefoil factor 1)
- C2CD2 (C2 calcium dependent domain containing 2)
- PRKCA (protein kinase C alpha)
